# GSK1059615_HS-578T

Organism: Homo sapiens
Source: Harmonizome dataset Tahoe Therapeutics Tahoe 100M Perturbation Atlas
Set type: drug perturbation
Association: gene-drug perturbation associations by differential expression of gene following drug perturbation
Measurement: gene expression by RNA-seq

GSK1059615 perturbation in HS-578T cell line (Tahoe Therapeutics)

Increased expression (100):
VIM, ENO1, CDH13, UBC, CXCL8, EEF2, HSP90AB1, HSPA5, ZBTB20, PABPC1, TMSB10, RPS8, RACK1, DPYD, EIF1, SOD2, FBN1, RPL23, RPL35A, CALR, KAZN, MT2A, SQSTM1, AHNAK, CALU,
RPS27A, TRPS1, GOLGB1, FTH1, HLA-E, NEK10, RPL37, FN1, RPS3, RPL26, SPDYA, PTMA, FOXP1, RPS12, NPM1, RPL37A, TAF1D, PPP1R15A, JUN, RPS20, PCBP2, CANX, AHI1, ATF4, LDHA,
PAPPA, SFPQ, BNIP3L, ANKRD28, TPT1, RPL12, HSP90AA1, CSDE1, RPLP0, EEF1G, LHFPL2, NALF1, RPL11, RPL30, NAP1L1, GNB1, RPL5, HSPA9, VMP1, PHLDA1, RPS5, RPS19, MBNL1, MATR3, PLSCR2,
LGALS1, COL3A1, HDLBP, AKAP9, RPL28, RPL13A, ST3GAL1, RPL19, SLC38A2, BBS9, IQGAP1, RPL31, RABGEF1, GAPDH, FTL, RPS14, RPS25, ANKHD1, SP100, B2M, SLC7A2, NRP1, THRAP3, RPL7, LOC112694756

Decreased expression (100):
- NDRG1 (N-myc downstream regulated 1)
- TRIO (trio Rho guanine nucleotide exchange factor)
- VEGFA (vascular endothelial growth factor A)
- PDE10A (phosphodiesterase 10A)
- SERPINE1 (serpin family E member 1)
- ERRFI1 (ERBB receptor feedback inhibitor 1)
- ATP13A3 (ATPase 13A3)
- KCNMA1 (potassium calcium-activated channel subfamily M alpha 1)
- TGFBI (transforming growth factor beta induced)
- LOXL2 (lysyl oxidase like 2)
- STC1 (stanniocalcin 1)
- TIMP3 (TIMP metallopeptidase inhibitor 3)
- ITGA2 (integrin subunit alpha 2)
- DLG1 (discs large MAGUK scaffold protein 1)
- KLF7 (KLF transcription factor 7)
- F3 (coagulation factor III, tissue factor)
- ELL2 (elongation factor for RNA polymerase II 2)
- LTBP1 (latent transforming growth factor beta binding protein 1)
- MAP1B (microtubule associated protein 1B)
- PRELID2 (PRELI domain containing 2)
- ITGA5 (integrin subunit alpha 5)
- ZNF292 (zinc finger protein 292)
- MTSS1 (MTSS I-BAR domain containing 1)
- SMAD3 (SMAD family member 3)
- ECE1 (endothelin converting enzyme 1)
- IGFBP3 (insulin like growth factor binding protein 3)
- STAT1 (signal transducer and activator of transcription 1)
- GBE1 (1,4-alpha-glucan branching enzyme 1)
- SEMA5A (semaphorin 5A)
- NAMPT (nicotinamide phosphoribosyltransferase)
- HAS2 (hyaluronan synthase 2)
- SPAG9 (sperm associated antigen 9)
- NAV2 (neuron navigator 2)
- YWHAZ (tyrosine 3-monooxygenase/tryptophan 5-monooxygenase activation protein zeta)
- PLOD2 (procollagen-lysine,2-oxoglutarate 5-dioxygenase 2)
- POSTN (periostin)
- ADAM12 (ADAM metallopeptidase domain 12)
- FCHSD2 (FCH and double SH3 domains 2)
- UBR5 (ubiquitin protein ligase E3 component n-recognin 5)
- RUNX1 (RUNX family transcription factor 1)
- RTN4 (reticulon 4)
- EGFR (epidermal growth factor receptor)
- GOLT1B (golgi transport 1B)
- WSB1 (WD repeat and SOCS box containing 1)
- ABLIM3 (actin binding LIM protein family member 3)
- EFNA5 (ephrin A5)
- PPFIBP1 (PPFIB scaffold protein 1)
- ICAM1 (intercellular adhesion molecule 1)
- SLC22A23 (solute carrier family 22 member 23)
- KDM7A (lysine demethylase 7A)
- ARHGAP29 (Rho GTPase activating protein 29)
- KMT2E (lysine methyltransferase 2E (inactive))
- YEATS2 (YEATS domain containing 2)
- FYN (FYN proto-oncogene, Src family tyrosine kinase)
- ARRDC3 (arrestin domain containing 3)
- TFPI (tissue factor pathway inhibitor)
- TMEM165 (transmembrane protein 165)
- RBMS3 (RNA binding motif single stranded interacting protein 3)
- TRAM2 (translocation associated membrane protein 2)
- HIPK2 (homeodomain interacting protein kinase 2)
- P4HA1 (prolyl 4-hydroxylase subunit alpha 1)
- RASA2 (RAS p21 protein activator 2)
- SLC6A6 (solute carrier family 6 member 6)
- MEF2A (myocyte enhancer factor 2A)
- ITPR2 (inositol 1,4,5-trisphosphate receptor type 2)
- USP3 (ubiquitin specific peptidase 3)
- H1-4 (H1.4 linker histone, cluster member)
- CD109 (CD109 molecule)
- PLAUR (plasminogen activator, urokinase receptor)
- HIF1A (hypoxia inducible factor 1 subunit alpha)
- TENT5A (terminal nucleotidyltransferase 5A)
- XPO1 (exportin 1)
- MSN (moesin)
- KIRREL3 (kirre like nephrin family adhesion molecule 3)
- HMGCS1 (3-hydroxy-3-methylglutaryl-CoA synthase 1)
- SH3PXD2B (SH3 and PX domains 2B)
- YWHAQ (tyrosine 3-monooxygenase/tryptophan 5-monooxygenase activation protein theta)
- PACSIN2 (protein kinase C and casein kinase substrate in neurons 2)
- PAG1 (phosphoprotein membrane anchor with glycosphingolipid microdomains 1)
- ACTR2 (actin related protein 2)
- P3H2 (prolyl 3-hydroxylase 2)
- NAV1 (neuron navigator 1)
- RBPJ (recombination signal binding protein for immunoglobulin kappa J region)
- LMAN1 (lectin, mannose binding 1)
- CALD1 (caldesmon 1)
- PARP8 (poly(ADP-ribose) polymerase family member 8)
- BCAR3 (BCAR3 adaptor protein, NSP family member)
- MBOAT2 (membrane bound glycerophospholipid O-acyltransferase 2)
- RLF (RLF zinc finger)
- FAM3C (FAM3 metabolism regulating signaling molecule C)
- ITGB1 (integrin subunit beta 1)
- SHB (SH2 domain containing adaptor protein B)
- TNIP1 (TNFAIP3 interacting protein 1)
- BBX (BBX high mobility group box domain containing)
- FOSL1 (FOS like 1, AP-1 transcription factor subunit)
- MICAL2 (microtubule associated monooxygenase, calponin and LIM domain containing 2)
- SIPA1L3 (signal induced proliferation associated 1 like 3)
- CCDC88A (coiled-coil and HOOK domain protein 88A)
- NGLY1 (N-glycanase 1)
- H1-0 (H1.0 linker histone)
